Organism: Homo sapiens
Source: Harmonizome dataset Tahoe Therapeutics Tahoe 100M Perturbation Atlas
Set type: drug perturbation
Association: gene-drug perturbation associations by differential expression of gene following drug perturbation
Measurement: gene expression by RNA-seq

Increased expression (100):
- FLNB (filamin B)
- CD55 (CD55 molecule (Cromer blood group))
- TIMP3 (TIMP metallopeptidase inhibitor 3)
- TRIO (trio Rho guanine nucleotide exchange factor)
- MEF2A (myocyte enhancer factor 2A)
- PODXL (podocalyxin like)
- SCD (stearoyl-CoA desaturase)
- SLC35F3 (solute carrier family 35 member F3)
- GRB10 (growth factor receptor bound protein 10)
- MYOF (myoferlin)
- ST3GAL6 (ST3 beta-galactoside alpha-2,3-sialyltransferase 6)
- NDRG1 (N-myc downstream regulated 1)
- NRIP1 (nuclear receptor interacting protein 1)
- KCNMA1 (potassium calcium-activated channel subfamily M alpha 1)
- PALM2AKAP2 (PALM2 and AKAP2 fusion)
- NAV2 (neuron navigator 2)
- RICTOR (RPTOR independent companion of MTOR complex 2)
- ESYT2 (extended synaptotagmin 2)
- MTSS1 (MTSS I-BAR domain containing 1)
- GPRC5A (G protein-coupled receptor class C group 5 member A)
- H1-0 (H1.0 linker histone)
- LMO7 (LIM domain 7)
- FOXO1 (forkhead box O1)
- PSD3 (pleckstrin and Sec7 domain containing 3)
- PGK1 (phosphoglycerate kinase 1)
- EZR (ezrin)
- SLC5A3 (solute carrier family 5 member 3)
- ZEB1 (zinc finger E-box binding homeobox 1)
- BHLHE40 (basic helix-loop-helix family member e40)
- LDHA (lactate dehydrogenase A)
- FHIP1A (FHF complex subunit HOOK interacting protein 1A)
- BCL2L1 (BCL2 like 1)
- ACTN4 (actinin alpha 4)
- PTPRJ (protein tyrosine phosphatase receptor type J)
- HERC3 (HECT and RLD domain containing E3 ubiquitin protein ligase 3)
- KCNK1 (potassium two pore domain channel subfamily K member 1)
- SLC6A6 (solute carrier family 6 member 6)
- NFAT5 (nuclear factor of activated T cells 5)
- DOCK9 (dedicator of cytokinesis 9)
- SULF1 (sulfatase 1)
- MAP4K4 (mitogen-activated protein kinase kinase kinase kinase 4)
- UBE2H (ubiquitin conjugating enzyme E2 H)
- PDK3 (pyruvate dehydrogenase kinase 3)
- OGA (O-GlcNAcase)
- SREBF2 (sterol regulatory element binding transcription factor 2)
- KIAA1217 (KIAA1217)
- MYO10 (myosin X)
- SQSTM1 (sequestosome 1)
- LGR4 (leucine rich repeat containing G protein-coupled receptor 4)
- SLC2A1 (solute carrier family 2 member 1)
- SLC20A1 (solute carrier family 20 member 1)
- NCOR2 (nuclear receptor corepressor 2)
- DCBLD2 (discoidin, CUB and LCCL domain containing 2)
- TMEM135 (transmembrane protein 135)
- NCOA3 (nuclear receptor coactivator 3)
- RAI14 (retinoic acid induced 14)
- MYH9 (myosin heavy chain 9)
- FNIP1 (folliculin interacting protein 1)
- ANKRD11 (ankyrin repeat domain 11)
- PLEC (plectin)
- FRMD6 (FERM domain containing 6)
- CEMIP (cell migration inducing hyaluronidase 1)
- FUT8 (fucosyltransferase 8)
- MRPS6 (mitochondrial ribosomal protein S6)
- AKAP13 (A-kinase anchoring protein 13)
- SAMD9 (sterile alpha motif domain containing 9)
- RUNX1 (RUNX family transcription factor 1)
- TINAGL1 (tubulointerstitial nephritis antigen like 1)
- DST (dystonin)
- ABTB2 (ankyrin repeat and BTB domain containing 2)
- ANXA11 (annexin A11)
- SOD2 (superoxide dismutase 2)
- CAMK2D (calcium/calmodulin dependent protein kinase II delta)
- PLS3 (plastin 3)
- NPC1 (NPC intracellular cholesterol transporter 1)
- ITGA6 (integrin subunit alpha 6)
- ITGA3 (integrin subunit alpha 3)
- ADAM10 (ADAM metallopeptidase domain 10)
- ACSS2 (acyl-CoA synthetase short chain family member 2)
- SQLE (squalene epoxidase)
- KDM7A (lysine demethylase 7A)
- MDM2 (MDM2 proto-oncogene)
- ACSL3 (acyl-CoA synthetase long chain family member 3)
- ITCH (itchy E3 ubiquitin protein ligase)
- GPRC5B (G protein-coupled receptor class C group 5 member B)
- LDLR (low density lipoprotein receptor)
- ADAMTS16 (ADAM metallopeptidase with thrombospondin type 1 motif 16)
- BNIP3L (BCL2 interacting protein 3 like)
- SLK (STE20 like kinase)
- RERE (arginine-glutamic acid dipeptide repeats)
- IVNS1ABP (influenza virus NS1A binding protein)
- TBC1D8 (TBC1 domain family member 8)
- ANXA2 (annexin A2)
- PHLDB2 (pleckstrin homology like domain family B member 2)
- KLF7 (KLF transcription factor 7)
- ZMYND8 (zinc finger MYND-type containing 8)
- MEGF6 (multiple EGF like domains 6)
- GCNT2 (glucosaminyl (N-acetyl) transferase 2 (I blood group))
- ABL2 (ABL proto-oncogene 2, non-receptor tyrosine kinase)
- FTH1 (ferritin heavy chain 1)

Decreased expression (100):
- GAPDH (glyceraldehyde-3-phosphate dehydrogenase)
- RPS6 (ribosomal protein S6)
- PTMA (prothymosin alpha)
- HSP90B1 (heat shock protein 90 beta family member 1)
- RPS8 (ribosomal protein S8)
- RPS21 (ribosomal protein S21)
- RPLP2 (ribosomal protein lateral stalk subunit P2)
- MT2A (metallothionein 2A)
- TPT1 (tumor protein, translationally-controlled 1)
- RPS13 (ribosomal protein S13)
- B2M (beta-2-microglobulin)
- CLU (clusterin)
- KTN1 (kinectin 1)
- RPS3 (ribosomal protein S3)
- LMNA (lamin A/C)
- RPS2 (ribosomal protein S2)
- RPL11 (ribosomal protein L11)
- HM13 (histocompatibility minor 13)
- HLA-B (major histocompatibility complex, class I, B)
- RPLP1 (ribosomal protein lateral stalk subunit P1)
- TMSB10 (thymosin beta 10)
- POTEF (POTE ankyrin domain family member F)
- DPYD (dihydropyrimidine dehydrogenase)
- PIBF1 (progesterone immunomodulatory binding factor 1)
- RPL37A (ribosomal protein L37a)
- ACTG1 (actin gamma 1)
- RPL5 (ribosomal protein L5)
- ZCCHC7 (zinc finger CCHC-type containing 7)
- RPS19 (ribosomal protein S19)
- CANX (calnexin)
- HSPA5 (heat shock protein family A (Hsp70) member 5)
- GNAS (GNAS complex locus)
- DSTN (destrin, actin depolymerizing factor)
- RPS12 (ribosomal protein S12)
- RPS27A (ribosomal protein S27a)
- RPL19 (ribosomal protein L19)
- RPL12 (ribosomal protein L12)
- ERC2 (ELKS/RAB6-interacting/CAST family member 2)
- PSMA7 (proteasome 20S subunit alpha 7)
- TAF1D (TATA-box binding protein associated factor, RNA polymerase I subunit D)
- S100A2 (S100 calcium binding protein A2)
- IFITM3 (interferon induced transmembrane protein 3)
- RPL26 (ribosomal protein L26)
- INTS6 (integrator complex subunit 6)
- ANKHD1 (ankyrin repeat and KH domain containing 1)
- RPL37 (ribosomal protein L37)
- CDK6 (cyclin dependent kinase 6)
- S100A9 (S100 calcium binding protein A9)
- COG5 (component of oligomeric golgi complex 5)
- RPL21 (ribosomal protein L21)
- NUCKS1 (nuclear casein kinase and cyclin dependent kinase substrate 1)
- VDAC1 (voltage dependent anion channel 1)
- COG6 (component of oligomeric golgi complex 6)
- RPL7 (ribosomal protein L7)
- HSP90AA1 (heat shock protein 90 alpha family class A member 1)
- COX4I1 (cytochrome c oxidase subunit 4I1)
- RPL34 (ribosomal protein L34)
- RPS29 (ribosomal protein S29)
- NAP1L1 (nucleosome assembly protein 1 like 1)
- FTL (ferritin light chain)
- ZRANB2 (zinc finger RANBP2-type containing 2)
- RPL8 (ribosomal protein L8)
- SRSF11 (serine and arginine rich splicing factor 11)
- EIF1 (eukaryotic translation initiation factor 1)
- RAB2A (RAB2A, member RAS oncogene family)
- STAU1 (staufen double-stranded RNA binding protein 1)
- TXNIP (thioredoxin interacting protein)
- NPM1 (nucleophosmin 1)
- ARL6IP1 (ARL6 interacting reticulophagy regulator 1)
- NSMCE2 (NSE2 SUMO ligase component of SMC5/6 complex)
- DPM1 (dolichyl-phosphate mannosyltransferase subunit 1, catalytic)
- GOLGB1 (golgin B1)
- PRRC2C (proline rich coiled-coil 2C)
- RPL9 (ribosomal protein L9)
- AP3B1 (adaptor related protein complex 3 subunit beta 1)
- FAF1 (Fas associated factor 1)
- RPS27 (ribosomal protein S27)
- RPS25 (ribosomal protein S25)
- RPS5 (ribosomal protein S5)
- TRAM1 (translocation associated membrane protein 1)
- EIF5B (eukaryotic translation initiation factor 5B)
- RSL1D1 (ribosomal L1 domain containing 1)
- RPL36 (ribosomal protein L36)
- ASTN2 (astrotactin 2)
- MTDH (metadherin)
- MYO9A (myosin IXA)
- RPS17 (ribosomal protein S17)
- RPL28 (ribosomal protein L28)
- DNAJC3 (DnaJ heat shock protein family (Hsp40) member C3)
- NKTR (natural killer cell triggering receptor)
- CNRIP1 (cannabinoid receptor interacting protein 1)
- AKAP9 (A-kinase anchoring protein 9)
- RACK1 (receptor for activated C kinase 1)
- ASCC3 (activating signal cointegrator 1 complex subunit 3)
- RPS23 (ribosomal protein S23)
- ARID4B (AT-rich interaction domain 4B)
- RPL32 (ribosomal protein L32)
- ADAMTS6 (ADAM metallopeptidase with thrombospondin type 1 motif 6)
- RPL31 (ribosomal protein L31)
- RPS16 (ribosomal protein S16)

Gene list: Posaconazole_Hs 766T
Posaconazole perturbation in Hs 766T cell line (Tahoe Therapeutics)
